CPC006 RMGI 6H-hdac6 inhibitor isox-10.0
Homo sapiens, Enrichr library LINCS L1000 Chem Pert

Set type: genes differentially expressed after treatment with a drug or compound
Resource: https://clue.io/

Up-regulated or higher (100):
- ACHE (acetylcholinesterase (Yt blood group))
- ACO2 (aconitase 2)
- ADK (adenosine kinase)
- ALAS1 (5'-aminolevulinate synthase 1)
- ALMS1 (ALMS1 centrosome and basal body associated protein)
- AMDHD2 (amidohydrolase domain containing 2)
- ANGPT2 (angiopoietin 2)
- ANXA11 (annexin A11)
- APBA1 (amyloid beta precursor protein binding family A member 1)
- ARID1A (AT-rich interaction domain 1A)
- ARIH1 (ariadne RBR E3 ubiquitin protein ligase 1)
- ARSD (arylsulfatase D)
- ATP6V1D (ATPase H+ transporting V1 subunit D)
- AURKA (aurora kinase A)
- AURKAIP1 (aurora kinase A interacting protein 1)
- BABAM2 (BRISC and BRCA1 A complex member 2)
- BBIP1 (BBSome interacting protein 1)
- BBS9 (Bardet-Biedl syndrome 9)
- BMP10 (bone morphogenetic protein 10)
- BTBD7 (BTB domain containing 7)
- C10orf95 (chromosome 10 open reading frame 95)
- C1orf35 (chromosome 1 open reading frame 35)
- CACNA1I (calcium voltage-gated channel subunit alpha1 I)
- CAPN9 (calpain 9)
- CCDC144A (coiled-coil domain containing 144A)
- CCNA1 (cyclin A1)
- CCND2 (cyclin D2)
- CCR3 (C-C motif chemokine receptor 3)
- CDK10 (cyclin dependent kinase 10)
- CDYL (chromodomain Y like)
- CEP72 (centrosomal protein 72)
- CHRDL1 (chordin like 1)
- CLDN15 (claudin 15)
- CMPK1 (cytidine/uridine monophosphate kinase 1)
- CNDP2 (carnosine dipeptidase 2)
- CNNM3 (cyclin and CBS domain divalent metal cation transport mediator 3)
- COL18A1 (collagen type XVIII alpha 1 chain)
- CORO1A (coronin 1A)
- CPN2 (carboxypeptidase N subunit 2)
- CRYZL1 (crystallin zeta like 1)
- CTNNA1 (catenin alpha 1)
- CUL4A (cullin 4A)
- CUL4B (cullin 4B)
- CYP3A43 (cytochrome P450 family 3 subfamily A member 43)
- CYP51A1 (cytochrome P450 family 51 subfamily A member 1)
- DAG1 (dystroglycan 1)
- DBR1 (debranching RNA lariats 1)
- DDR1 (discoidin domain receptor tyrosine kinase 1)
- DDX19A (DEAD-box helicase 19A)
- DHRS12 (dehydrogenase/reductase 12)
- DHX38 (DEAH-box helicase 38)
- DICER1 (dicer 1, ribonuclease III)
- DMWD (DM1 locus, WD repeat containing)
- DNAH3 (dynein axonemal heavy chain 3)
- DR1 (down-regulator of transcription 1)
- DRAM1 (DNA damage regulated autophagy modulator 1)
- ELK1 (ETS transcription factor ELK1)
- EN2 (engrailed homeobox 2)
- EPOR (erythropoietin receptor)
- ERG28 (ergosterol biosynthesis 28 homolog)
- ESRRA (estrogen related receptor alpha)
- EXOC7 (exocyst complex component 7)
- FAM117A (family with sequence similarity 117 member A)
- GNAQ (G protein subunit alpha q)
- GOLGA1 (golgin A1)
- GRK5 (G protein-coupled receptor kinase 5)
- GRK6 (G protein-coupled receptor kinase 6)
- HADHA (hydroxyacyl-CoA dehydrogenase trifunctional multienzyme complex subunit alpha)
- HADHB (hydroxyacyl-CoA dehydrogenase trifunctional multienzyme complex subunit beta)
- ICMT (isoprenylcysteine carboxyl methyltransferase)
- IDH2 (isocitrate dehydrogenase (NADP(+)) 2)
- ITGA8 (integrin subunit alpha 8)
- LMF2 (lipase maturation factor 2)
- MAP2K2 (mitogen-activated protein kinase kinase 2)
- MAP3K4 (mitogen-activated protein kinase kinase kinase 4)
- MCOLN1 (mucolipin TRP cation channel 1)
- MEIS3P1 (Meis homeobox 3 pseudogene 1)
- MTMR7 (myotubularin related protein 7)
- NBR1 (NBR1 autophagy cargo receptor)
- NCR3 (natural cytotoxicity triggering receptor 3)
- NUDCD3 (NudC domain containing 3)
- PATJ (PATJ crumbs cell polarity complex component)
- PLS1 (plastin 1)
- PPIG (peptidylprolyl isomerase G)
- PPP4C (protein phosphatase 4 catalytic subunit)
- PROS1 (protein S)
- PRY (PTPN13 like Y-linked)
- RETREG2 (reticulophagy regulator family member 2)
- SEC23A (SEC23 homolog A, COPII component)
- SFN (stratifin)
- SLC14A2 (solute carrier family 14 member 2)
- SLC25A5 (solute carrier family 25 member 5)
- STK10 (serine/threonine kinase 10)
- TEDC2 (tubulin epsilon and delta complex 2)
- TSC22D3 (TSC22 domain family member 3)
- XPO7 (exportin 7)
- ZNF132 (zinc finger protein 132)
- ZNF821 (zinc finger protein 821)
- ZNF862 (zinc finger protein 862)
- ZSCAN5A (zinc finger and SCAN domain containing 5A)

Down-regulated or lower (63):
- CR2 (complement C3d receptor 2)
- ASGR1 (asialoglycoprotein receptor 1)
- NOX4 (NADPH oxidase 4)
- GMNN (geminin DNA replication inhibitor)
- PKLR (pyruvate kinase L/R)
- CCNH (cyclin H)
- CTNND1 (catenin delta 1)
- TBPL1 (TATA-box binding protein like 1)
- SH3BP5 (SH3 domain binding protein 5)
- IL12A (interleukin 12A)
- RPAP1 (RNA polymerase II associated protein 1)
- LMO4 (LIM domain only 4)
- IL16 (interleukin 16)
- KBTBD2 (kelch repeat and BTB domain containing 2)
- IGHM (immunoglobulin heavy constant mu)
- NPRL3 (NPR3 like, GATOR1 complex subunit)
- RUVBL1 (RuvB like AAA ATPase 1)
- DPY19L2P2 (DPY19L2 pseudogene 2)
- MYO1F (myosin IF)
- KCNK5 (potassium two pore domain channel subfamily K member 5)
- AKT3 (AKT serine/threonine kinase 3)
- EPHA2 (EPH receptor A2)
- BAHCC1 (BAH domain and coiled-coil containing 1)
- EFCAB14 (EF-hand calcium binding domain 14)
- BGN (biglycan)
- CLN3 (CLN3 lysosomal/endosomal transmembrane protein, battenin)
- CDC14A (cell division cycle 14A)
- APOBEC3G (apolipoprotein B mRNA editing enzyme catalytic subunit 3G)
- DMAC2L (distal membrane arm assembly component 2 like)
- CDHR1 (cadherin related family member 1)
- FAM149B1 (family with sequence similarity 149 member B1)
- ACTB (actin beta)
- BBIP1 (BBSome interacting protein 1)
- SKIC2 (SKI2 subunit of superkiller complex)
- LHX1 (LIM homeobox 1)
- TFEB (transcription factor EB)
- CYP2A7P1 (cytochrome P450 family 2 subfamily A member 7 pseudogene 1)
- RFX5 (regulatory factor X5)
- CCHCR1 (coiled-coil alpha-helical rod protein 1)
- PSMB1 (proteasome 20S subunit beta 1)
- CDK5RAP3 (CDK5 regulatory subunit associated protein 3)
- GATA1 (GATA binding protein 1)
- EPHX2 (epoxide hydrolase 2)
- BMP7 (bone morphogenetic protein 7)
- DAXX (death domain associated protein)
- RAC2 (Rac family small GTPase 2)
- LINC01565 (long independently transcribed non-coding RNA 1565)
- TUBB6 (tubulin beta 6 class V)
- ADRA1A (adrenoceptor alpha 1A)
- ERLIN1 (ER lipid raft associated 1)
- CDKN1C (cyclin dependent kinase inhibitor 1C)
- FDFT1 (farnesyl-diphosphate farnesyltransferase 1)
- CUL9 (cullin 9)
- ATXN1 (ataxin 1)
- ANO10 (anoctamin 10)
- CHRNA4 (cholinergic receptor nicotinic alpha 4 subunit)
- BIRC3 (baculoviral IAP repeat containing 3)
- UTP25 (UTP25 small subunit processome component)
- MOG (myelin oligodendrocyte glycoprotein)
- BBS4 (Bardet-Biedl syndrome 4)
- CD24 (CD24 molecule)
- CHP2 (calcineurin like EF-hand protein 2)
- CASP3 (caspase 3)
